# CPC014 A549 24H-dexamethasone-10.0

Organism: Homo sapiens
Source: Enrichr library LINCS L1000 Chem Pert
Set type: genes differentially expressed after treatment with a drug or compound
Resource: https://clue.io/

Up-regulated or higher (76):
- ASB4 (ankyrin repeat and SOCS box containing 4)
- BTF3P11 (basic transcription factor 3 pseudogene 11)
- BLM (BLM RecQ like helicase)
- ERAP1 (endoplasmic reticulum aminopeptidase 1)
- CDK13 (cyclin dependent kinase 13)
- DBP (D-box binding PAR bZIP transcription factor)
- INF2 (inverted formin 2)
- CCDC59 (coiled-coil domain containing 59)
- DENR (density regulated re-initiation and release factor)
- ARID5B (AT-rich interaction domain 5B)
- CYTH1 (cytohesin 1)
- PTGDR (prostaglandin D2 receptor)
- ASAP1 (ArfGAP with SH3 domain, ankyrin repeat and PH domain 1)
- NPRL3 (NPR3 like, GATOR1 complex subunit)
- KCNQ1 (potassium voltage-gated channel subfamily Q member 1)
- CORO1A (coronin 1A)
- HAT1 (histone acetyltransferase 1)
- WHRN (whirlin)
- ZNF813 (zinc finger protein 813)
- ADH5 (alcohol dehydrogenase 5 (class III), chi polypeptide)
- DNAJC6 (DnaJ heat shock protein family (Hsp40) member C6)
- APOBEC3A (apolipoprotein B mRNA editing enzyme catalytic subunit 3A)
- FOXJ2 (forkhead box J2)
- ZNF586 (zinc finger protein 586)
- LGI1 (leucine rich glioma inactivated 1)
- CCKBR (cholecystokinin B receptor)
- ITPK1 (inositol-tetrakisphosphate 1-kinase)
- CASP6 (caspase 6)
- GBE1 (1,4-alpha-glucan branching enzyme 1)
- INVS (inversin)
- CD58 (CD58 molecule)
- SOS2 (SOS Ras/Rho guanine nucleotide exchange factor 2)
- NUP42 (nucleoporin 42)
- ZXDB (zinc finger X-linked duplicated B)
- NAXD (NAD(P)HX dehydratase)
- SLC5A6 (solute carrier family 5 member 6)
- GPD2 (glycerol-3-phosphate dehydrogenase 2)
- ADAT1 (adenosine deaminase tRNA specific 1)
- AGO2 (argonaute RISC catalytic component 2)
- SORBS3 (sorbin and SH3 domain containing 3)
- TCTA (T cell leukemia translocation altered)
- C11orf71 (chromosome 11 open reading frame 71)
- PLS1 (plastin 1)
- TIPARP (TCDD inducible poly(ADP-ribose) polymerase)
- APOE (apolipoprotein E)
- ZNF451 (zinc finger protein 451)
- CCDC144A (coiled-coil domain containing 144A)
- TRIM13 (tripartite motif containing 13)
- C14orf93 (chromosome 14 open reading frame 93)
- CBLL1 (Cbl proto-oncogene like 1)
- VPS26C (VPS26 endosomal protein sorting factor C)
- DOC2A (double C2 domain alpha)
- MAU2 (MAU2 sister chromatid cohesion factor)
- APOBEC3B (apolipoprotein B mRNA editing enzyme catalytic subunit 3B)
- NPBWR2 (neuropeptides B and W receptor 2)
- BCAP29 (B cell receptor associated protein 29)
- ARTN (artemin)
- PRCP (prolylcarboxypeptidase)
- MAP7D1 (MAP7 domain containing 1)
- OTUB1 (OTU deubiquitinase, ubiquitin aldehyde binding 1)
- RNF34 (ring finger protein 34)
- CCL18 (C-C motif chemokine ligand 18)
- CENPM (centromere protein M)
- ADAP1 (ArfGAP with dual PH domains 1)
- CYP1A2 (cytochrome P450 family 1 subfamily A member 2)
- ING1 (inhibitor of growth family member 1)
- ARFIP1 (ARF interacting protein 1)
- BAIAP2 (BAR/IMD domain containing adaptor protein 2)
- ZWINT (ZW10 interacting kinetochore protein)
- AURKA (aurora kinase A)
- ANP32A (acidic nuclear phosphoprotein 32 family member A)
- CDC14A (cell division cycle 14A)
- DPH2 (diphthamide biosynthesis 2)
- ELAVL4 (ELAV like RNA binding protein 4)
- ATP6V0E1 (ATPase H+ transporting V0 subunit e1)
- ERG (ETS transcription factor ERG)

Down-regulated or lower (54):
- WASHC3 (WASH complex subunit 3)
- EAF2 (ELL associated factor 2)
- ARG2 (arginase 2)
- NRP1 (neuropilin 1)
- CEP135 (centrosomal protein 135)
- ABCA6 (ATP binding cassette subfamily A member 6)
- CCNC (cyclin C)
- C6orf62 (chromosome 6 open reading frame 62)
- TBC1D9 (TBC1 domain family member 9)
- HDC (histidine decarboxylase)
- HOXB8 (homeobox B8)
- CD7 (CD7 molecule)
- NALF2 (NALCN channel auxiliary factor 2)
- CENPC (centromere protein C)
- ABCA5 (ATP binding cassette subfamily A member 5)
- XPNPEP2 (X-prolyl aminopeptidase 2)
- MCFD2 (multiple coagulation factor deficiency 2, ER cargo receptor complex subunit)
- AKT1 (AKT serine/threonine kinase 1)
- NRG1 (neuregulin 1)
- ARHGAP26 (Rho GTPase activating protein 26)
- ACLY (ATP citrate lyase)
- SH3BP5 (SH3 domain binding protein 5)
- NR3C1 (nuclear receptor subfamily 3 group C member 1)
- CHML (CHM like Rab escort protein)
- BBX (BBX high mobility group box domain containing)
- CDKN2D (cyclin dependent kinase inhibitor 2D)
- PROS1 (protein S)
- CMAS (cytidine monophosphate N-acetylneuraminic acid synthetase)
- NOSIP (nitric oxide synthase interacting protein)
- BIRC3 (baculoviral IAP repeat containing 3)
- CALU (calumenin)
- CARMIL1 (capping protein regulator and myosin 1 linker 1)
- CDC14B (cell division cycle 14B)
- ATP2A3 (ATPase sarcoplasmic/endoplasmic reticulum Ca2+ transporting 3)
- PMAIP1 (phorbol-12-myristate-13-acetate-induced protein 1)
- ZKSCAN4 (zinc finger with KRAB and SCAN domains 4)
- ARHGAP35 (Rho GTPase activating protein 35)
- BRD3OS (BRD3 opposite strand)
- CRIPT (CXXC repeat containing interactor of PDZ3 domain)
- IMPDH1 (inosine monophosphate dehydrogenase 1)
- CYP3A43 (cytochrome P450 family 3 subfamily A member 43)
- DDX27 (DEAD-box helicase 27)
- KRT5 (keratin 5)
- MELK (maternal embryonic leucine zipper kinase)
- CNOT6 (CCR4-NOT transcription complex subunit 6)
- ANGPT2 (angiopoietin 2)
- QTGAL (queuosine-tRNA galactosyltransferase)
- ADGRE5 (adhesion G protein-coupled receptor E5)
- PTPN21 (protein tyrosine phosphatase non-receptor type 21)
- NOS3 (nitric oxide synthase 3)
- RAB11FIP2 (RAB11 family interacting protein 2)
- ADD3 (adducin 3)
- GATA1 (GATA binding protein 1)
- CALY (calcyon neuron specific vesicular protein)
